Organism: Homo sapiens
Source: Harmonizome dataset LINCS L1000 CMAP CRISPR Knockout Consensus Signatures
Set type: gene perturbation
Association: gene-gene associations by differential expression of gene A following perturbation of gene B
Measurement: gene expression by L1000 assay

Increased expression (250):
HSPB1, MT1X, MT1G, CCL20, MT1F, IKBKE, TUBB2A, BIK, ALDH1A1, MMP12, CXCL8, MT1HL1, MAL, LCK, MT1H, EPCAM, LSM5, NEBL, SLC18A1, RGCC, S100A10, MT1E, TNFAIP3, CSTA, MT2A,
CD59, CXADR, TARBP1, PERP, VSIG4, CXCL5, CNOT4, MMP7, ADM, ALOX5AP, CHI3L2, ETHE1, SLPI, CAMK2N1, IRF6, CD3D, F3, DSP, KYNU, DEPP1, RNASET2, ANXA1, ZFP36L2, CPD, MGST3,
NEDD9, ABLIM1, TRIM29, GRB7, PI3, RHOB, COG7, SORBS2, WFDC1, S100A9, ARHGEF3, HSPA1A, LEFTY1, LMO3, FXYD3, IFI27, HSPA2, JUNB, MRPL40, LAMP3, DEFB1, PRSS21, LCN2, GBP2, MAOB,
ACTA2, GLUL, HMGCS2, S100P, PCP4, UGP2, QPRT, NRCAM, IGFBP2, TGM2, MBD2, IL1B, FAR2, FCGBP, C1S, IL32, ERP44, CXCL2, CEMIP, ITK, C1QB, ATF3, SLC12A2, NUPR1, ENTPD1,
RELB, ACTG2, GPX2, UFD1, CNN1, LZTS3, CD52, IFITM1, ROBO1, SCRG1, CXCL1, VSNL1, S100A14, LGALS3, SERPINA3, ISG20, TAGLN2, SLC6A14, GPNMB, SOX4, PGAP3, NGRN, KRT15, ITGAV, SH3YL1,
EPB41L4B, S100A8, FABP5, COBL, CRYBG1, CXCL13, TCF7, TRAPPC3, P4HA2, CHGB, ATP6V1E1, SPATA2L, STK38L, CADM1, CD27, INA, PRKCH, FGG, ABHD4, PDE8B, POLDIP2, SERPING1, AFTPH, A2M, BCL2A1,
VWA5A, PIK3IP1, ADGRE5, AGT, NEU1, NCALD, SLC7A5, KLF6, YPEL5, ICAM1, ATP5F1E, GNG4, HIVEP2, ODAM, PARL, RBKS, HTATIP2, LASP1, PEG3, NOX1, LINC00623, CRELD2, ZNF395, CD163, DAXX,
FGF13, CEACAM6, CORO1A, KRT5, CREB3L2, RASGRP1, CLDN8, PDZK1IP1, SLC1A4, ABI1, SELE, UFC1, IL1R2, RRAGD, RRAS, SAT1, COCH, SNAP25, GTF2H5, KCNN4, STATH, STX8, SOD2, AMACR, PPP1R11,
AQP3, SLC4A1, NIBAN1, PCOLCE2, PSMB8, CLDN7, SPOCK1, MMP3, LRRN3, GYPC, LTF, COMT, ARF3, H2BC5, KCNMB1, IRS2, PITPNC1, EFNA1, ZC3H12A, KLHL24, LAMC2, ELL2, SERPINB1, KLF7, DNAJB2,
MT1M, CD69, VAMP5, MXI1, TSPO, SPTBN1, TGFBR2, PTHLH, KDM5A, COX7A2L, UNC45A, HTRA1, SLC39A8, COG5, TACSTD2, PLCB1, NDRG1, TNFAIP1, CSRP3, CDKN1A, NR4A3, MAGEA3, MVP, TENT5A, GRN

Decreased expression (249):
DNAJA3, NPY1R, LRRC17, TBC1D9, G0S2, PLAT, LAMP5, ARHGAP29, DAPK1, GAS1, SACS, EEF1A2, LY6E, ADO, PTPRE, PRKAR2B, FIS1, PLK2, BST2, SFRP4, CDH11, ELK3, BICC1, SCUBE2, COL6A2,
CLGN, LOX, RTN2, ESR1, FSTL1, DHRS2, LPAR1, PDGFRL, HOMER2, TIMM9, CXCL14, SLIT2, PFKM, LGALS3BP, BCHE, ANPEP, CILP, ZFPM2, ALDH1A3, NID2, SNAI2, MN1, PLXNC1, SUB1, HOXC6,
NVL, IPO13, CPB1, ENPP1, SLC20A1, COL11A1, THBS1, PXDN, CDC42EP3, THAP11, DCPH1, HNRNPL, CALCA, MATN2, COL10A1, EIF5A, LOXL1, ZBTB18, ARID4A, RAB40B, PTGER3, UGCG, TWIST1, ANKRD11, ADGRF5,
SEPTIN10, IPO5, EIF4G3, LAMB1, TRPC1, FASN, NBPF10, COL16A1, TMEM38B, PLAAT3, ZSCAN18, CD320, PLCB3, NAV3, DEGS1, PRKDC, CTSK, ANXA10, MTA1, LYPD1, SIRT3, TNNI2, COL6A1, NOTCH2, ELAC2,
CERK, IGF1, DNMT1, LDOC1, GJA1, CKM, OGN, SERPINE2, CALCB, ZBTB20, ISYNA1, PDLIM3, HSD17B2, ZBTB35, BCAT2, SLC35E2B, ADIRF, PRRG1, NECTIN3, SLC25A32, NR2F1, EPYC, CRISPLD2, TNNI1, RAPSN,
CASP2, DVL1, OLFML2A, METRN, FXYD6, CDC42BPB, FHOD1, REC8, NUTF2, KLHL41, PNN, OMD, TNNT1, BAHCC1, TSPAN13, AKR7A2, PSD3, VPS28, TIMP3, EHD3, POLR3G, COLEC12, KIF14, KIF5B, RET,
RUFY3, CNN3, PDZK1, ZFHX4, CYTL1, SCD5, FCGRT, CTR9, SLC39A6, EGFL7, TNNT3, TRIB2, COL5A1, TBXAS1, ACADVL, SRRM1, SLC3A1, ARMC8, RPS6KA5, MBL2, PWWP3A, NAA15, SMARCD3, GINS1, SEMA3C,
PPBP, NELFB, PCNX4, CTSZ, CNPY3, FBLN1, AMPD1, GFRA1, FADS1, RCOR1, DCXR, MYBPC2, MYL11, MFAP2, TFDP1, KCNE4, HNRNPR, PTP4A2, CDC42EP4, S100A4, DDR2, PAXIP1, GLT8D2, PXN, EDRF1,
AKR7A3, FGL2, HELLS, PDLIM5, PCDH17, MDK, TLE2, NLGN4X, DUSP5, TUBGCP3, SUCO, WT1, TRIO, LRP8, RYR1, GNG12, ELN, ATF1, TEX30, GEM, OGFRL1, CTBP2, SRM, DCK, ZCCHC24,
TMED5, SRPX, SUCLA2, SPRY4, MOK, RNH1, SKIC2, LRRC15, ADCY9, DNAJB14, CYP2B6, PKD2, TOB1, FZD6, CTBP1, GNA11, HNRNPA1, KAZN, FMO1, HOXA5, PCLAF, ADORA2B, ETFDH, NRGN

Set: AEBP1
AE binding protein 1. This gene encodes a member of carboxypeptidase A protein family. The encoded protein may function as a transcriptional repressor and play a role in adipogenesis and smooth muscle cell differentiation. Studies in mice suggest that this gene functions in wound healing and abdominal wall development. Overexpression of this gene is associated with glioblastoma. [provided by RefSeq, May 2013] (NCBI Entrez Gene Database, 165)
Link: https://ncbi.nlm.nih.gov/gene/165
